CPC012 A375 6H-BRD-K08307026-10.0
Homo sapiens, Enrichr library LINCS L1000 Chem Pert

Set type: genes differentially expressed after treatment with a drug or compound
Resource: https://clue.io/

Up-regulated or higher (124):
- CCR9 (C-C motif chemokine receptor 9)
- TGFB2 (transforming growth factor beta 2)
- C19orf53 (chromosome 19 open reading frame 53)
- MNAT1 (MNAT1 component of CDK activating kinase)
- CBLL1 (Cbl proto-oncogene like 1)
- C11orf71 (chromosome 11 open reading frame 71)
- CDKN2D (cyclin dependent kinase inhibitor 2D)
- CCDC59 (coiled-coil domain containing 59)
- ADH5 (alcohol dehydrogenase 5 (class III), chi polypeptide)
- SOX11 (SRY-box transcription factor 11)
- EN1 (engrailed homeobox 1)
- AASS (aminoadipate-semialdehyde synthase)
- TCP11L1 (t-complex 11 like 1)
- TLCD3A (TLC domain containing 3A)
- CPD (carboxypeptidase D)
- DGCR6L (DiGeorge syndrome critical region gene 6 like)
- COPZ2 (coat protein complex I subunit zeta 2)
- SERPINB13 (serpin family B member 13)
- BIRC2 (baculoviral IAP repeat containing 2)
- UBQLN2 (ubiquilin 2)
- CARMIL1 (capping protein regulator and myosin 1 linker 1)
- HIGD1B (HIG1 hypoxia inducible domain family member 1B)
- CCDC144A (coiled-coil domain containing 144A)
- RPA1 (replication protein A1)
- FOXRED2 (FAD dependent oxidoreductase domain containing 2)
- DGCR11 (DiGeorge syndrome critical region gene 11)
- APEH (acylaminoacyl-peptide hydrolase)
- ALMS1 (ALMS1 centrosome and basal body associated protein)
- ACVR1 (activin A receptor type 1)
- CAPN10 (calpain 10)
- PLXNA1 (plexin A1)
- RBM15B (RNA binding motif protein 15B)
- GHR (growth hormone receptor)
- ADCY2 (adenylate cyclase 2)
- JPT2 (Jupiter microtubule associated homolog 2)
- ARHGAP35 (Rho GTPase activating protein 35)
- CACNG4 (calcium voltage-gated channel auxiliary subunit gamma 4)
- BRAP (BRCA1 associated protein)
- ARHGAP22 (Rho GTPase activating protein 22)
- AQP1 (aquaporin 1 (Colton blood group))
- CDC42EP1 (CDC42 effector protein 1)
- ASRGL1 (asparaginase and isoaspartyl peptidase 1)
- LIMCH1 (LIM and calponin homology domains 1)
- RREB1 (ras responsive element binding protein 1)
- HSD17B11 (hydroxysteroid 17-beta dehydrogenase 11)
- ARHGEF3 (Rho guanine nucleotide exchange factor 3)
- ATP11A (ATPase phospholipid transporting 11A)
- CD44 (CD44 molecule (IN blood group))
- PAX4 (paired box 4)
- CA4 (carbonic anhydrase 4)
- RHOV (ras homolog family member V)
- MPC2 (mitochondrial pyruvate carrier 2)
- FERRY3 (FERRY endosomal RAB5 effector complex subunit 3)
- FBXL12 (F-box and leucine rich repeat protein 12)
- CTF1 (cardiotrophin 1)
- HOMER2 (homer scaffold protein 2)
- PLS1 (plastin 1)
- NQO2 (N-ribosyldihydronicotinamide:quinone dehydrogenase 2)
- CEP72 (centrosomal protein 72)
- FOXG1 (forkhead box G1)
- PPCDC (phosphopantothenoylcysteine decarboxylase)
- IVNS1ABP (influenza virus NS1A binding protein)
- NPTN (neuroplastin)
- COL4A3 (collagen type IV alpha 3 chain)
- COLQ (collagen like tail subunit of asymmetric acetylcholinesterase)
- HLF (HLF transcription factor, PAR bZIP family member)
- APOE (apolipoprotein E)
- KCNJ3 (potassium inwardly rectifying channel subfamily J member 3)
- FAIM (Fas apoptotic inhibitory molecule)
- GLP2R (glucagon like peptide 2 receptor)
- GTF2H3 (general transcription factor IIH subunit 3)
- ZNF148 (zinc finger protein 148)
- COLGALT2 (collagen beta(1-O)galactosyltransferase 2)
- ARHGAP19 (Rho GTPase activating protein 19)
- PPIL2 (peptidylprolyl isomerase like 2)
- TRIM13 (tripartite motif containing 13)
- NOSIP (nitric oxide synthase interacting protein)
- RPL18 (ribosomal protein L18)
- UTP14A (UTP14A small subunit processome component)
- NPEPL1 (aminopeptidase like 1)
- SIRT3 (sirtuin 3)
- FMO2 (flavin containing dimethylaniline monoxygenase 2)
- UTP25 (UTP25 small subunit processome component)
- AKT1 (AKT serine/threonine kinase 1)
- LAP3 (leucine aminopeptidase 3)
- VEGFA (vascular endothelial growth factor A)
- HYMAI (hydatidiform mole associated and imprinted)
- ERAL1 (Era like 12S mitochondrial rRNA chaperone 1)
- AKR1B1 (aldo-keto reductase family 1 member B)
- HIGD2A (HIG1 hypoxia inducible domain family member 2A)
- AP2S1 (adaptor related protein complex 2 subunit sigma 1)
- IFNW1 (interferon omega 1)
- NKAPD1 (NKAP domain containing 1)
- C2CD5 (C2 calcium dependent domain containing 5)
- ALG8 (ALG8 alpha-1,3-glucosyltransferase)
- KCNJ12 (potassium inwardly rectifying channel subfamily J member 12)
- GPR22 (G protein-coupled receptor 22)
- ARHGAP33 (Rho GTPase activating protein 33)
- PLCE1 (phospholipase C epsilon 1)
- ZC3H7B (zinc finger CCCH-type containing 7B)
- REEP4 (receptor accessory protein 4)
- EPOR (erythropoietin receptor)
- PRKAG2 (protein kinase AMP-activated non-catalytic subunit gamma 2)
- CYP2W1 (cytochrome P450 family 2 subfamily W member 1)
- EZH2 (enhancer of zeste 2 polycomb repressive complex 2 subunit)
- AK2 (adenylate kinase 2)
- ADAM11 (ADAM metallopeptidase domain 11)
- HNF4G (hepatocyte nuclear factor 4 gamma)
- PRCP (prolylcarboxypeptidase)
- PPP1R14B (protein phosphatase 1 regulatory inhibitor subunit 14B)
- HNRNPAB (heterogeneous nuclear ribonucleoprotein A/B)
- SMNDC1 (survival motor neuron domain containing 1)
- ABCA4 (ATP binding cassette subfamily A member 4)
- HDAC6 (histone deacetylase 6)
- PPFIBP2 (PPFIB scaffold protein 2)
- DUSP5 (dual specificity phosphatase 5)
- FLJ42627 (uncharacterized LOC645644)
- DPT (dermatopontin)
- PRX (periaxin)
- UBE2C (ubiquitin conjugating enzyme E2 C)
- EIF3M (eukaryotic translation initiation factor 3 subunit M)
- DCAF11 (DDB1 and CUL4 associated factor 11)
- CACNG5 (calcium voltage-gated channel auxiliary subunit gamma 5)
- GRN (granulin precursor)

Down-regulated or lower (38):
- FNTB (farnesyltransferase, CAAX box, subunit beta)
- OXCT1 (3-oxoacid CoA-transferase 1)
- ALDOA (aldolase, fructose-bisphosphate A)
- RPN1 (ribophorin I)
- AMDHD2 (amidohydrolase domain containing 2)
- ALDH9A1 (aldehyde dehydrogenase 9 family member A1)
- HFE (homeostatic iron regulator)
- GNA12 (G protein subunit alpha 12)
- AAGAB (alpha and gamma adaptin binding protein)
- P4HA2 (prolyl 4-hydroxylase subunit alpha 2)
- HROB (homologous recombination factor with OB-fold)
- HMBS (hydroxymethylbilane synthase)
- CD84 (CD84 molecule)
- CST1 (cystatin SN)
- ATP5MJ (ATP synthase membrane subunit j)
- COPZ1 (coat protein complex I subunit zeta 1)
- ASB1 (ankyrin repeat and SOCS box containing 1)
- SESN1 (sestrin 1)
- ZNF862 (zinc finger protein 862)
- ADAMTS2 (ADAM metallopeptidase with thrombospondin type 1 motif 2)
- ZNF83 (zinc finger protein 83)
- DHRS2 (dehydrogenase/reductase 2)
- DAXX (death domain associated protein)
- LSR (lipolysis stimulated lipoprotein receptor)
- HSPH1 (heat shock protein family H (Hsp110) member 1)
- ODR4 (odr-4 GPCR localization factor homolog)
- NPRL2 (NPR2 like, GATOR1 complex subunit)
- CD86 (CD86 molecule)
- AGPAT1 (1-acylglycerol-3-phosphate O-acyltransferase 1)
- NGRN (neugrin, neurite outgrowth associated)
- ZNF821 (zinc finger protein 821)
- FERMT2 (FERM domain containing kindlin 2)
- CLEC1B (C-type lectin domain family 1 member B)
- PTPN1 (protein tyrosine phosphatase non-receptor type 1)
- STAT5B (signal transducer and activator of transcription 5B)
- CHIC2 (cysteine rich hydrophobic domain 2)
- MELK (maternal embryonic leucine zipper kinase)
- GFI1B (growth factor independent 1B transcriptional repressor)
